# HSF1 KD HUMAN GSE3697 CREEDSID GENE 778 UP

Organism: Homo sapiens
Source: ChEA3 benchmark signatures
Content: genes that go up after a single transcription factor is knocked out, knocked down or overexpressed (GEO study)

Genes (331):
GPN3, CHML, KPNA5, CCDC47, PRELID3B, TUBGCP3, ACTL6A, EPHA7, SDHAF3, TMSB15A, RAC3, SSX2IP, RPAP2, PAXIP1, NDC80, CDK8, ISL1, SIRT1, SNRPE, PPM1H, EFR3A, CCDC25, ZNF302, GRAMD2B, TBC1D15,
DCP2, MCM9, METTL16, KYAT3, PDZD8, CDC23, PSTPIP2, SACM1L, FUBP3, INPP5A, ZNF165, SPIN2B, RBL1, CBR4, SACS, DBF4, TMEM183A, HLTF, PMCH, HERC5, GAGE12I, SLC6A15, CBFB, LACTB2, FPGT,
CCDC88C, SPRY2, KLHL5, SLC67A2, CHUK, ARHGAP11A, RCC1, WASHC4, PFKFB3, SKI, PUS7, METTL5, SNHG20, RAB29, CDC7, AGPAT5, VLDLR, NCKAP1, CPOX, SRSF4, SAXO6, TMA16, REV3L, APOBEC3B, SLC25A15,
SNX4, RRN3, TOX, TCERG1, AASDHPPT, ARL15, MAFF, FMR1, SMC6, PDP1, NR4A2, IER3IP1, PTGER2, PRKX, KRAS, MREG, MAP4K3, INHBC, ZFP69B, RP2, ZNF140, KIN, ZNF23, GATA6, NUP62CL,
TSPAN12, HAUS6, LHX6, DOCK4, PLEKHF2, NIBAN1, DLEU2, FCHSD2, ANP32A, CLK1, MRS2, DKK1, PEX1, TRMT11, CENPC, ALDH1A3, ZNF14, EIF4E, DHX29, HECA, SMC3, PRPF38B, SERINC5, H2BC8, CEP83,
NPM3, NAMPT, SMN2, JADE3, MEF2C, GNG10, DNAAF2, E2F8, CETN3, POLR1G, MSL2, NEMF, HIRA, GPC5, LINC00339, AP1AR, GATM, ZNF813, MCMBP, FBXO3, MORC3, CREBL2, QTRT2, STK38L, UTP18,
DTWD1, CLP1, RNF2, TRAPPC13, TVP23B, HMGA2, GABRE, EZH2, FKBP1B, GOLPH3L, WSB2, THAP9-AS1, GNL2, MIPEP, MSANTD2, ZNHIT6, ANKRD10, RBM47, SLK, GCH1, IFIT1, PIP5K1A, LZTFL1, ZBTB10, PAQR3,
SGK3, ANKRA2, DNAJC2, PRR16, RPP40, TFDP2, ACSL4, ADGRE2, IFT81, ABCD3, GTF2H4, EIF5B, PAK1IP1, TAF5L, PEX5, DCAF16, GPM6A, AUH, DENND4A, RPIA, SOAT1, SECISBP2, KCTD3, RINT1, RWDD3,
RHOBTB1, SULT1E1, NDUFAF7, ASXL2, PTPN2, GREM1, PTPRR, RAB3GAP1, ZNF253, INPP4B, ZBTB24, RCBTB1, RPAP3, INA, LMNB1, XK, ITGA4, PRDM13, SH2B3, SYNE2, RCBTB2, LUC7L2, PLS1, RRAGB, FKBP10,
HSF2, EXO1, RPGRIP1L, MNS1, CROCCP2, DDX52, SLC27A2, BAG4, MIS18BP1, TASP1, PMS1, NUAK1, CRY1, ACTR5, PCOTH, LMO7, MTHFD2L, SPAST, OLR1, GAGE12C, RBM41, ZSCAN16, ESF1, ZNF468, NBN,
IFT74, HSPBAP1, C10orf95-AS1, OTUD3, SAT1, IFRD1, KIF23, MARCKS, RRP15, RIOX2, YEATS4, ACTR3B, SMAD7, SETD6, BRIP1, MTERF3, BMI1, SLF2, BBS7, ANKH, MRPS31, ZNF180, DNAJC7, LINC00115, CENPQ,
PRPF39, PSPC1, THAP9, ZNF22, MEX3C, CDC14B, ZNF227, RAD54B, ZNF107, MICU2, FKTN, ZNF280D, NIP7, UTP25, RAD51AP1, ZFYVE16, SLC19A2, ZNF770, UFL1, PELI1, RASGRP1, POP1, GPNMB, LYN, TAF5,
CCNJ, STEAP1, PTBP2, SH3YL1, RNF146, OSR2, TMEM123, MRPL19, CLK4, PIBF1, RAB11FIP1, CNTLN, MBIP, ATF3, RALA, RIGI, DACT1, GCA, POLE2, KCNJ2, TAF1A, GAGE8, PRMT3, HMGCS1, SNAPC1,
RPL38, SLC25A24, BRAP, NHLRC2, FRAT2, TMEM38B
